Trimetrexate_SNU-1
Homo sapiens, Harmonizome dataset Tahoe Therapeutics Tahoe 100M Perturbation Atlas

Trimetrexate perturbation in SNU-1 cell line (Tahoe Therapeutics)

Set type: drug perturbation
Association: gene-drug perturbation associations by differential expression of gene following drug perturbation
Measurement: gene expression by RNA-seq

Increased expression (100):
- PDE4D (phosphodiesterase 4D)
- TJP1 (tight junction protein 1)
- ZNF608 (zinc finger protein 608)
- CD55 (CD55 molecule (Cromer blood group))
- RTN4 (reticulon 4)
- DSCAM (DS cell adhesion molecule)
- ZFAND3 (zinc finger AN1-type containing 3)
- ECT2 (epithelial cell transforming 2)
- VMP1 (vacuole membrane protein 1)
- FER (FER tyrosine kinase)
- TBL1XR1 (TBL1X/Y related 1)
- TXNRD1 (thioredoxin reductase 1)
- TCF12 (transcription factor 12)
- SMAD6 (SMAD family member 6)
- GARS1 (glycyl-tRNA synthetase 1)
- ANKRD11 (ankyrin repeat domain 11)
- CCDC68 (coiled-coil domain containing 68)
- MINDY2 (MINDY lysine 48 deubiquitinase 2)
- ERC2 (ELKS/RAB6-interacting/CAST family member 2)
- RAB27B (RAB27B, member RAS oncogene family)
- NCEH1 (neutral cholesterol ester hydrolase 1)
- AHCYL2 (adenosylhomocysteinase like 2)
- ARID5B (AT-rich interaction domain 5B)
- SREK1 (splicing regulatory glutamic acid and lysine rich protein 1)
- CTNNA1 (catenin alpha 1)
- ROCK1 (Rho associated coiled-coil containing protein kinase 1)
- NCKAP1 (NCK associated protein 1)
- DGKH (diacylglycerol kinase eta)
- WAC (WW domain containing adaptor with coiled-coil)
- IARS1 (isoleucyl-tRNA synthetase 1)
- CLIP1 (CAP-Gly domain containing linker protein 1)
- EZR (ezrin)
- ZBTB20 (zinc finger and BTB domain containing 20)
- ARHGAP21 (Rho GTPase activating protein 21)
- CHD1 (chromodomain helicase DNA binding protein 1)
- PDCD6IP (programmed cell death 6 interacting protein)
- LRP12 (LDL receptor related protein 12)
- KIAA0232 (KIAA0232)
- PYGB (glycogen phosphorylase B)
- THOC2 (THO complex subunit 2)
- ZEB1 (zinc finger E-box binding homeobox 1)
- ANKRD17 (ankyrin repeat domain 17)
- SLC7A11 (solute carrier family 7 member 11)
- TMEM65 (transmembrane protein 65)
- SLC7A1 (solute carrier family 7 member 1)
- ZSWIM6 (zinc finger SWIM-type containing 6)
- PRRC2C (proline rich coiled-coil 2C)
- MBNL1 (muscleblind like splicing regulator 1)
- ARIH1 (ariadne RBR E3 ubiquitin protein ligase 1)
- PAN3 (poly(A) specific ribonuclease subunit PAN3)
- ZMYM2 (zinc finger MYM-type containing 2)
- CPNE1 (copine 1)
- YARS1 (tyrosyl-tRNA synthetase 1)
- PTK2 (protein tyrosine kinase 2)
- IBTK (inhibitor of Bruton tyrosine kinase)
- NKTR (natural killer cell triggering receptor)
- JMJD1C (jumonji domain containing 1C)
- CDC42BPA (CDC42 binding protein kinase alpha)
- NUP153 (nucleoporin 153)
- BMPR1A (bone morphogenetic protein receptor type 1A)
- LRRFIP1 (LRR binding FLII interacting protein 1)
- TTC3 (tetratricopeptide repeat domain 3)
- KLF3 (KLF transcription factor 3)
- RB1CC1 (RB1 inducible coiled-coil 1)
- MNAT1 (MNAT1 component of CDK activating kinase)
- ESYT2 (extended synaptotagmin 2)
- ZNF638 (zinc finger protein 638)
- EPS8 (EGFR pathway substrate 8, signaling adaptor)
- KMT2E (lysine methyltransferase 2E (inactive))
- EIF2S2 (eukaryotic translation initiation factor 2 subunit beta)
- ZNF644 (zinc finger protein 644)
- SERINC3 (serine incorporator 3)
- VPS54 (VPS54 subunit of GARP complex)
- XRCC5 (X-ray repair cross complementing 5)
- COG5 (component of oligomeric golgi complex 5)
- PDZD8 (PDZ domain containing 8)
- SMYD3 (SET and MYND domain containing 3)
- ARID1A (AT-rich interaction domain 1A)
- KLF6 (KLF transcription factor 6)
- PTBP2 (polypyrimidine tract binding protein 2)
- DDX46 (DEAD-box helicase 46)
- PHIP (PHIP subunit of CUL4-Ring ligase complex)
- NUP58 (nucleoporin 58)
- OSBPL8 (oxysterol binding protein like 8)
- RPAP2 (RNA polymerase II associated protein 2)
- SLC9D1 (solute carrier family 9 member D1)
- FMN1 (formin 1)
- ITGA2 (integrin subunit alpha 2)
- ANKRD36C (ankyrin repeat domain 36C)
- CCNL1 (cyclin L1)
- ABI1 (abl interactor 1)
- CARD16 (caspase recruitment domain family member 16)
- ARL15 (ARF like GTPase 15)
- SPRED1 (sprouty related EVH1 domain containing 1)
- ABHD12 (abhydrolase domain containing 12, lysophospholipase)
- METTL15 (methyltransferase 15, mitochondrial 12S rRNA N4-cytidine)
- SLC38A2 (solute carrier family 38 member 2)
- DYRK1A (dual specificity tyrosine phosphorylation regulated kinase 1A)
- RICTOR (RPTOR independent companion of MTOR complex 2)
- VIM (vimentin)

Decreased expression (100):
RBMS3 B3GALT1 AHNAK PTMA CPED1 BMP10 GAPDH CACNB4 CAMKMT INPP4B CITED2 GBE1 SLC1A3 RPLP1 ENO1 IMMP2L NAV2 CAMK1D TMSB4X MYOF ERO1A EEF2 RPS6 PABPC1 TTC28
CCND1 RRBP1 PKM GPHN TNFRSF11B KDM4C PDE4B HSP90B1 FHIT HSP90AB1 UNC13A SLC5A3 ADAM10 HSPD1 ARL4C EVI5 GSE1 SEMA3A DUSP6 HSP90AA1 TM4SF1 LOC112694756 SMC3 NPAS2 HSPB1
HSPA8 RBPJ RPS27 CENPE CSE1L EEF1G RPS8 MKI67 ASCC3 CSDE1 FAM13A APP GNAS EBNA1BP2 EEF1A1 DIPK2A RPL3 SYNE2 DPYD CAPZB ENOSF1 GNPDA1 HNRNPU SCD LPP
NEBL RPL37A LARP1 PTPRG BABAM2 LIMD1 FUS AFF4 RPL8 MTHFD1L RPL34 FOXN3 TRMT11 HDAC8 MDM2 ATRX TXNIP WSB1 RPS25 SH3TC2 RPL7A CBFB SBF2 PFN1 OSBPL1A
